Organism: Rattus norvegicus
Source: Enrichr library DrugMatrix
Set type: genes differentially expressed in rat or human cells and tissues after a compound
Resource: https://ntp.niehs.nih.gov/drugmatrix/

Up-regulated or higher (307):
Cnn2, Atg12, Ceacam1, Ptpn6, Rps10, Abcb6, Mgmt, Gpsm3, Cib1, Macroh2a1, Samd9, Rhoa, Psmb10, Rfc1, B3GNT1, Urod, Nfe2l2, Stk10, Eef2, Sag, Arf4, Rfx7, Prr13, Spic, Rfx1,
Mrps33, RT1-DMb, Ubl3, Vsir, Pts, Cxxc5, Kmt5a, Dohh, Atp5po, Mkrn1, Cdc42ep3, Ogfrl1, Timm13, Pacc1, Cd37, Psma6, Zfx, Nfe2, Stmn1, Arrb2, Churc1, Rpl39, Tbca, Rpl35a, Usp18,
Trappc13, Rps20, Bri3, Ybx3, Tada1, Psmb7, Maf, Rilpl2, Bpgm, Hmox1, Ltap1, Ptpn11, Carhsp1, LOC494529, Ip6k1, Irf9, Hmgb1, Coxfa4l3, Atp6v1a, Mthfd2, Wdr1, Tes, Il16, Cfl1, Park7,
Ciao2b, Anxa1, Nme1, Zfp330, Mpst, Lypla2, Vps36, Dnpep, Cd53, Sft2d1, Nme2, Ctla2a, Rnasel, Orai1, Hp, Mxd4, Cd44, Hmgn3, Fbxo9, Ddi2, Rps17, Lyl1, Use1, Ddx27, Gpcpd1,
Pdlim1, Tagln2, Racgap1, Triobp, Clns1a, Ncoa1, Babam2, Pgam1, Cr1l, Cdc42, Rpl32, Spop, Gripap1, Arl5c, Ucp2, Psmd2, Vim, LOC690109, Snrnp27, Eif4e, Dpm2, Cdc50a, Prr14, Hif1a, Ywhah,
Trpm7, Rbm17, Prdx2, Tuba1b, HIAT1, Rab11a, Hmbs, Dnajc8, Psmd5, Dennd5a, C1qc, St3gal6, Clk3, Arhgap27, Rbm18, Dhx38, Smad5, Cdca8, Pgls, Cxcl12, Txnip, Eif3h, Ptcd3, Id2, Clta,
Cdkn1a, Septin1, Tbce, Ankmy2, Bud31, Rrp1, Ei24, Rnasek, Oas1k, Stt3b, Pitpnm1, Snrpel1, Ralb, Cenpt, Zfp36l1, Rsrc2, Nlgn2, Aif1, Calm2, Memo1, Lgals3, Prps1, Septin9, Cebpd, Son,
Luc7l2, Uqcrh, Hmga2, Tmem263, Marchf6, Casp2, Emc10, Pcbp1, S100a4, Ccnd2, Maged2, Rbm10, Ncbp1, Rps19, Mrps30, Cdkn2c, Cox7a2l, Fbxo11, Zfp868, Lrg1, Wbp2, Bkgd, Ifngr1, Mta2, Skap2,
Ece1, Ap2m1, Cdk11bl1, Msl1, Csde1, Tmem134, Rassf5, Gbe1, LOC120101643, Prg2, Notch1, Rsbn1, Rbm3, Sumo3, Calm3, Osbpl9, Dusp11, Dalrd3, Ankrd13c, Ankrd10, S100a9, Hnrnpk, Eif2s1, Runx1, Rps6,
Gstp1, Hmgb2, Nek7, Lat, Arf5, Trappc1, Smap2, Zfp36l2, Slc30a9, Itpa, Wbp1l, Arhgap11a, Psma5, Cnot10, Nup93, C2, Hip1r, Papss1, Anp32a, Gnb1, Rnaset2, Pitpnb, Ttc1, Msrb1, Tpt1,
Dnase1l3, Tmed7, Septin5, Arl8b, Haus4, Jak3, Mmp14, Lsm5, Txn1, Gpat4, Ttn, Ube2l6, Fcna, Tmem256, Ing4, Cd74, Ifrd1, Cdk1, Cggbp1, Selenoh, Isg20l1, Fen1, Fundc1, Ldhal1, Plin3,
Mknk1, Sirt7, Tubb4b, Ppp2cb, Ccl6, Sub1, Rbbp7, Rmi1, Ppp3ca, Dusp7, Anp32e, Lcn2, Irf7, Tmed9, Rnf19a, Rbbp6, Nedd8, Ccdc126, Rps15, H2ax, Erlin1, Mob4, Plbd1, Maf1, Selenof,
Rsad2, Cbfb, Snrpb, Rps8, Dync1i2, Tarbp2, Gmfg

Down-regulated or lower (293):
Abcb10, Acta1, Actn3, Adnp, Ahcy, Akap17a, Akr1a1, Alas2, Alox5ap, Anapc11, Anapc15, Aph1a, Arhgap45, Arl4a, Arv1, Asns, Atad2, Atg101, Atp1b3, Atp5mc1, Atp5mc3, Atp6ap2, Baat, Bach1, Banf1,
Bap1, Bnip3l, Brpf1, Btf3, Bzw1, C17h6orf62-ps1, C1qbp, Ca2, Canx, Capn15, Casq1, Cbll1, Cc2d1b, Ccdc22, Ccdc47, Cd36, Cd48, Cdc25b, Cdr2, Cdv3l1, Chst10, Chtopl1, Ciao2a, Ckm, Cmss1,
Cnot9, Coa5, Copb2, Cops6, Copz1, Cox6a2, Cox8b, Cpeb4, Creg1, Ctbp1, Ctdsp1, Ctsz, Cul3, Cyb561a3, Cycs, Dapk1, Ddx39a, Ddx6, Dek, Dennd4b, Derl1, Dhrs1, Dhrs11, Dmac1, Dnajc3,
Dnajc9, Dot1l, Dstn, Dusp2, Dut, Eef1b2, Egln1, Eif3g, Eif4e2, Emb, Exosc7, Fam111a, Fam117a, Fam120a, Fbl, Fcnb, Fermt3, Fn3k, Fth1, Galnt2, Gar1, Ghdc, Git2, Glod5, Glul,
Gsta2, Gtpbp2, Guk1, Gypc, Hbs1l, Hdac1, Hemgn, Hipk1, Hnrnpa1, Hnrnpf, Hnrnpm, Hopx, Hrg, Hsbp1, Hspa5, Hspa8, Ifrd2, Isca1, Itgb1bp2, Itm2c, Jchain, Jtb, Kansl2, Kcna2, Kel,
Kifc1, Pnp, Lamp1, Laptm5, Larp4b, Lcp1, Ldha, Lilrb4, LOC286991, LOC366772, LOC682398, LOC685548, Lsm14a, Lsp1, Lyar, Lyz2, Lzts2, Macrod1, Mag, Manf, Map3k12, Med1, Mgat3, Micos10, Minpp1,
Mob1a, Mogs, Mpp1, Mrfap1, Mrps23, Mrps5, Mthfd1l, Myadm, Mybl2, Mybpc1, Mybpc2, Myh9, Myl11, Nap1l1, Ndufaf8, Ndufb8, Nedd4, Nnt, Nop53, Notch2, Npc2, Npm1, Npy, Nsun2, Nudt3,
Ola1, Orm1, P4hb, Pabir1, Pcna, Pdlim3, Pecr, Pex19, Pgap6, Pgk1, Pgm2, Phb2, Pklr, Plac8, Plekhg5, Pmvk, Pnrc1, Popdc2, Ppa1, Ppif, Ppp1r18, Prkar2a, Prkd3, Psma1, Psma4,
Psmb3, Psme1, Psme4, Ptpa, Rab6a, Rabl6, Ran, Rb1, Rbm22, RBMXRT, Rbpms2, Rexo2, Rfc3, RGD1561181, RGD1563521, Rhog, Rnps1, Rpl10, Rpl10a, Rpl12, Rpl23, Rpl6, Rps11, Rps3a, Rps5,
Rpsa, RT1-Da, Rtn2, Sae1, Samm50, Scoc, Sdf2l1, Sdhb, Selenop, Septin2, Serbp1, Serp1, Sf3b2, Sf3b3, Sfpq, Sh3bgr, Slc16a1, Slc25a3, Slc38a2, Slc4a1, Slc7a1, Slpi, Sltm, Snx3, Sparc,
Spats2, Spcs3, Sptbn1, Srd5a3, Srrm2, Srsf11, Srsf5, Stac3, Stk38, Supt16h, Swi5, Taf4, Taldo1, Tardbp, Tcp1, Tfrc, Tmed2, Tmem14c, Tmem38a, Tmpo, Tnni2, Tomm22, Top1, Tor1aip1, Tpm4,
Tprg1l, Trak2, Trim27, Trim28, Trir, Trnt1, Tspan8, Tubb5, Ube2b, Ubqln4, Uso1, Vdac2, Vps51, Xpo7, Ypel4, Zbtb7a, Zc3h7a, Zc3h7b

Gene list: Doxifluridine-1230 mg/kg in CMC-Rat-Bone marrow-0.25d
